Organism: Homo sapiens
Source: Enrichr library LINCS L1000 Chem Pert
Set type: genes differentially expressed after treatment with a drug or compound
Resource: https://clue.io/

Up-regulated or higher (13):
- AMDHD2 (amidohydrolase domain containing 2)
- BHLHE40 (basic helix-loop-helix family member e40)
- TWF2 (twinfilin actin binding protein 2)
- CALM1 (calmodulin 1)
- CHD5 (chromodomain helicase DNA binding protein 5)
- VPS72 (vacuolar protein sorting 72 homolog)
- ARID4B (AT-rich interaction domain 4B)
- DNTTIP2 (deoxynucleotidyltransferase terminal interacting protein 2)
- CRB1 (crumbs cell polarity complex component 1)
- AAK1 (AP2 associated kinase 1)
- EIF4B (eukaryotic translation initiation factor 4B)
- CRBN (cereblon)
- ARRB2 (arrestin beta 2)

Down-regulated or lower (14):
- ATOSB (atos homolog B)
- BTF3P11 (basic transcription factor 3 pseudogene 11)
- CCDC33 (coiled-coil domain containing 33)
- CCDC40 (coiled-coil domain 40 molecular ruler complex subunit)
- CEP57 (centrosomal protein 57)
- DCP1A (decapping mRNA 1A)
- DCPS (decapping enzyme, scavenger)
- HTR5A (5-hydroxytryptamine receptor 5A)
- IL12A (interleukin 12A)
- LHX1 (LIM homeobox 1)
- PMEPA1 (prostate transmembrane protein, androgen induced 1)
- RASGRP2 (RAS guanyl releasing protein 2)
- RIOX1 (ribosomal oxygenase 1)
- SHTN1 (shootin 1)

Gene list: CPC015 MCF7 6H-raf1 kinase inhibitor i-10.0
